Organism: Homo sapiens
Source: Harmonizome dataset LINCS L1000 CMAP Signatures of Differentially Expressed Genes for Small Molecules
Set type: small molecule perturbation
Association: gene-small molecule associations by differential expression of gene following small molecule perturbation
Measurement: gene expression by L1000 assay

Increased expression (147):
- 1060P11.3
- AAMDC (adipogenesis associated Mth938 domain containing)
- ADCY1 (adenylate cyclase 1)
- ADD3 (adducin 3)
- ADGRF5 (adhesion G protein-coupled receptor F5)
- ADH1B (alcohol dehydrogenase 1B (class I), beta polypeptide)
- AEBP1 (AE binding protein 1)
- AGT (angiotensinogen)
- ANGPTL2 (angiopoietin like 2)
- ANOS1 (anosmin 1)
- AOX1 (aldehyde oxidase 1)
- ASMTL (acetylserotonin O-methyltransferase like)
- ASPN (asporin)
- ATP1A2 (ATPase Na+/K+ transporting subunit alpha 2)
- BAG2 (BAG cochaperone 2)
- BAG6 (BAG cochaperone 6)
- BBLN (bublin coiled coil protein)
- BGN (biglycan)
- BTG2 (BTG anti-proliferation factor 2)
- C1orf54 (chromosome 1 open reading frame 54)
- CCL8 (C-C motif chemokine ligand 8)
- CCN1 (cellular communication network factor 1)
- CCN2 (cellular communication network factor 2)
- CCND2 (cyclin D2)
- CD99 (CD99 molecule (Xg blood group))
- CDH11 (cadherin 11)
- CES1 (carboxylesterase 1)
- CFD (complement factor D)
- CFH (complement factor H)
- CFLAR (CASP8 and FADD like apoptosis regulator)
- CLDN10 (claudin 10)
- CLEC11A (C-type lectin domain containing 11A)
- CLU (clusterin)
- COL14A1 (collagen type XIV alpha 1 chain)
- COL18A1 (collagen type XVIII alpha 1 chain)
- COL1A1 (collagen type I alpha 1 chain)
- COL21A1 (collagen type XXI alpha 1 chain)
- CPE (carboxypeptidase E)
- CPM (carboxypeptidase M)
- CPNE3 (copine 3)
- CTSD (cathepsin D)
- CYBA (cytochrome b-245 alpha chain)
- DDAH1 (dimethylarginine dimethylaminohydrolase 1)
- DNPH1 (2'-deoxynucleoside 5'-phosphate N-hydrolase 1)
- EDNRA (endothelin receptor type A)
- EGFL6 (EGF like domain multiple 6)
- EGR1 (early growth response 1)
- ELN (elastin)
- ESR1 (estrogen receptor 1)
- ETS2 (ETS proto-oncogene 2, transcription factor)
- EVI2B (ecotropic viral integration site 2B)
- EXPH5 (exophilin 5)
- FBLN1 (fibulin 1)
- FGFR3 (fibroblast growth factor receptor 3)
- FMO2 (flavin containing dimethylaniline monoxygenase 2)
- FOSB (FosB proto-oncogene, AP-1 transcription factor subunit)
- G0S2 (G0/G1 switch 2)
- GAS1 (growth arrest specific 1)
- GLUL (glutamate-ammonia ligase)
- GPM6A (glycoprotein M6A)
- GPR183 (G protein-coupled receptor 183)
- GPRASP1 (G protein-coupled receptor associated sorting protein 1)
- GUCY1A1 (guanylate cyclase 1 soluble subunit alpha 1)
- GUCY1B1 (guanylate cyclase 1 soluble subunit beta 1)
- GULP1 (GULP PTB domain containing engulfment adaptor 1)
- GUSBP3 (GUSB pseudogene 3)
- HMGN5 (high mobility group nucleosome binding domain 5)
- HP (haptoglobin)
- HSD11B1 (hydroxysteroid 11-beta dehydrogenase 1)
- IDO1 (indoleamine 2,3-dioxygenase 1)
- IKZF1 (IKAROS family zinc finger 1)
- ITM2A (integral membrane protein 2A)
- KRT19 (keratin 19)
- LCN2 (lipocalin 2)
- LEF1 (lymphoid enhancer binding factor 1)
- LOC100272216
- LTBP1 (latent transforming growth factor beta binding protein 1)
- MAN1A1 (mannosidase alpha class 1A member 1)
- MAOA (monoamine oxidase A)
- MATN2 (matrilin 2)
- MDFIC (MyoD family inhibitor domain containing)
- MDM2 (MDM2 proto-oncogene)
- MEIS1 (Meis homeobox 1)
- MFAP4 (microfibril associated protein 4)
- MSX1 (msh homeobox 1)
- MXRA5 (matrix remodeling associated 5)
- NBPF10 (NBPF member 10)
- NGRN (neugrin, neurite outgrowth associated)
- NHERF1 (NHERF family PDZ scaffold protein 1)
- NID2 (nidogen 2)
- NMRK1 (nicotinamide riboside kinase 1)
- NOTCH1 (notch receptor 1)
- NPDC1 (neural proliferation, differentiation and control 1)
- NR4A2 (nuclear receptor subfamily 4 group A member 2)
- NRIP1 (nuclear receptor interacting protein 1)
- NTS (neurotensin)
- NUPR1 (nuclear protein 1, transcriptional regulator)
- P4HTM (prolyl 4-hydroxylase, transmembrane)
- PCOLCE2 (procollagen C-endopeptidase enhancer 2)
- PDLIM5 (PDZ and LIM domain 5)
- PEG3 (paternally expressed 3)
- PHKA1 (phosphorylase kinase regulatory subunit alpha 1)
- PLAGL1 (PLAG1 like zinc finger 1)
- PLPP3 (phospholipid phosphatase 3)
- PLVAP (plasmalemma vesicle associated protein)
- PPP2R5E (protein phosphatase 2 regulatory subunit B'epsilon)
- PRKCB (protein kinase C beta)
- PTGS1 (prostaglandin-endoperoxide synthase 1)
- PTN (pleiotrophin)
- PTPRC (protein tyrosine phosphatase receptor type C)
- PTPRD (protein tyrosine phosphatase receptor type D)
- RAMP1 (receptor activity modifying protein 1)
- RASGRP1 (RAS guanyl releasing protein 1)
- RGS5 (regulator of G protein signaling 5)
- RHOBTB3 (Rho related BTB domain containing 3)
- RUNX1T1 (RUNX1 partner transcriptional co-repressor 1)
- SCGB1A1 (secretoglobin family 1A member 1)
- SELENOP (selenoprotein P)
- SERPINA1 (serpin family A member 1)
- SERPINF1 (serpin family F member 1)
- SERPING1 (serpin family G member 1)
- SH2D1A (SH2 domain containing 1A)
- SHC1 (SHC adaptor protein 1)
- SORD (sorbitol dehydrogenase)
- SPARCL1 (SPARC like 1)
- SPATS2L (spermatogenesis associated serine rich 2 like)
- SPON1 (spondin 1)
- SPON2 (spondin 2)
- SRGAP3 (SLIT-ROBO Rho GTPase activating protein 3)
- ST6GALNAC5 (ST6 N-acetylgalactosaminide alpha-2,6-sialyltransferase 5)
- STC1 (stanniocalcin 1)
- STEAP1 (STEAP family member 1)
- SULF1 (sulfatase 1)
- SUSD4 (sushi domain containing 4)
- TBC1D9B (TBC1 domain family member 9B)
- TCF4 (transcription factor 4)
- TMSB15A (thymosin beta 15A)
- TRBC1 (T cell receptor beta constant 1)
- TRD (T cell receptor delta locus)
- TSPAN7 (tetraspanin 7)
- TYROBP (transmembrane immune signaling adaptor TYROBP)
- VWF (von Willebrand factor)
- WSB1 (WD repeat and SOCS box containing 1)
- XYLT1 (xylosyltransferase 1)
- ZNF264 (zinc finger protein 264)
- ZNF331 (zinc finger protein 331)
- ZSCAN18 (zinc finger and SCAN domain containing 18)

Decreased expression (77):
- ABCC3 (ATP binding cassette subfamily C member 3)
- ACSL3 (acyl-CoA synthetase long chain family member 3)
- AKAP1 (A-kinase anchoring protein 1)
- AMIGO2 (adhesion molecule with Ig like domain 2)
- ATP1A1 (ATPase Na+/K+ transporting subunit alpha 1)
- ATP1B1 (ATPase Na+/K+ transporting subunit beta 1)
- BAG3 (BAG cochaperone 3)
- BIRC2 (baculoviral IAP repeat containing 2)
- BST2 (bone marrow stromal cell antigen 2)
- CA2 (carbonic anhydrase 2)
- CALML5 (calmodulin like 5)
- CCNA2 (cyclin A2)
- CCNB2 (cyclin B2)
- CDC20 (cell division cycle 20)
- CEACAM1 (CEA cell adhesion molecule 1)
- CLTC (clathrin heavy chain)
- CORO1C (coronin 1C)
- CSE1L (chromosome segregation 1 like)
- DNAJA3 (DnaJ heat shock protein family (Hsp40) member A3)
- DNAJB1 (DnaJ heat shock protein family (Hsp40) member B1)
- DRAM1 (DNA damage regulated autophagy modulator 1)
- EIF2S2 (eukaryotic translation initiation factor 2 subunit beta)
- ELAVL1 (ELAV like RNA binding protein 1)
- ELF5 (E74 like ETS transcription factor 5)
- FOXJ3 (forkhead box J3)
- GABRP (gamma-aminobutyric acid type A receptor subunit pi)
- GLRX (glutaredoxin)
- GLS (glutaminase)
- GRWD1 (glutamate rich WD repeat containing 1)
- HOXB7 (homeobox B7)
- HOXC6 (homeobox C6)
- HPGD (15-hydroxyprostaglandin dehydrogenase)
- HSPA8 (heat shock protein family A (Hsp70) member 8)
- ITGB1BP1 (integrin subunit beta 1 binding protein 1)
- KLK5 (kallikrein related peptidase 5)
- KRT14 (keratin 14)
- KRT17 (keratin 17)
- KRT23 (keratin 23)
- KRT81 (keratin 81)
- MELK (maternal embryonic leucine zipper kinase)
- MIA (MIA SH3 domain containing)
- MLLT11 (MLLT11 transcription factor 7 cofactor)
- MMD (monocyte to macrophage differentiation associated)
- MMP7 (matrix metallopeptidase 7)
- NEDD9 (neural precursor cell expressed, developmentally down-regulated 9)
- PCNA (proliferating cell nuclear antigen)
- PLK1 (polo like kinase 1)
- PMP22 (peripheral myelin protein 22)
- PNP (purine nucleoside phosphorylase)
- PRPF4 (pre-mRNA splicing tri-snRNP complex factor PRPF4)
- PRR15L (proline rich 15 like)
- PTPN12 (protein tyrosine phosphatase non-receptor type 12)
- RNPS1 (RNA binding protein with serine rich domain 1)
- SHB (SH2 domain containing adaptor protein B)
- SLC12A2 (solute carrier family 12 member 2)
- SLC16A3 (solute carrier family 16 member 3)
- SLC38A2 (solute carrier family 38 member 2)
- SLC39A14 (solute carrier family 39 member 14)
- SNRPB2 (small nuclear ribonucleoprotein polypeptide B2)
- SOX9 (SRY-box transcription factor 9)
- SRGN (serglycin)
- SYNCRIP (synaptotagmin binding cytoplasmic RNA interacting protein)
- TBC1D4 (TBC1 domain family member 4)
- TBL1XR1 (TBL1X/Y related 1)
- TCN1 (transcobalamin 1)
- TFAP2B (transcription factor AP-2 beta)
- TFAP2C (transcription factor AP-2 gamma)
- TGFBR2 (transforming growth factor beta receptor 2)
- TM4SF1 (transmembrane 4 L six family member 1)
- TM9SF3 (transmembrane 9 superfamily member 3)
- TOP2A (DNA topoisomerase II alpha)
- TXNRD1 (thioredoxin reductase 1)
- TYMS (thymidylate synthetase)
- UBE2C (ubiquitin conjugating enzyme E2 C)
- UBE3C (ubiquitin protein ligase E3C)
- YTHDF1 (YTH N6-methyladenosine RNA binding protein F1)
- ZMYM2 (zinc finger MYM-type containing 2)

Gene set: BRD-K53417444_OTSSP167_A375_24_h_1.11_um
